Organism: Mus musculus (genes given as human orthologs)
Source: ChEA3 benchmark signatures
Content: genes that go up after a single transcription factor is knocked out, knocked down or overexpressed (GEO study)

Genes (242):
PLSCR2, TNNI3, CXCL5, PPIP5K2, DSE, CLEC2D, MIRLET7D, TUBB3, IFIT2, PFDN1, OLFML3, CCDC90B, ARF4, PAN2, TSLP, COL3A1, ETFDH, ARL6, PRG4, ZCCHC10, RNPC3, GLMN, UBE2T, CCDC62, SELENOM,
COX7C, RBM46, CDC6, CEBPD, RAB28, BEX1, CCNJ, CLK1, RPGR, MEX3B, SNHG4, CEP83, RUMY1, NTAN1, CASP8AP2, MAB21L1, RPL22L1, OLR1, INPP1, GPBP1, SAP30, ADGRA2, IFI44, DHX16, TCEAL7,
PMAIP1, RBM48, NKAPL, EMX2, BNIP3, CASP7, COL4A5, LRRC74B, NAE1, DBR1, SERTAD4, HAO1, ANAPC16, ISLR, LYRM4, PFN2, ORMDL1, OMA1, MAGEH1, MITD1, CCDC18, RGCC, MIR22HG, RBBP9, SLC27A2,
TNR, JAKMIP3, PEX2, GORAB, DUSP26, MYL2, TNFAIP6, ITGBL1, ALG13, GNPDA2, TMEM175, IFT80, NEAT1, RECK, DUSP1, FAIM, PNP, ABHD3, PWWP2A, MKKS, DBT, CLCA1, TUBGCP2, HELZ2, F3,
CYP51A1, CHMP1B, SLC35F5, EBAG9, TRA, METTL3, POSTN, BCAP29, SYTL2, GDPD2, CCN3, PNPT1, SPAM1, HMGB2, M6PR, PLAC1, GTF2H2, MTERF2, SNORD47, SNX2, H4C2, CCDC68, KCTD5, BMP4, FRA10AC1,
SCAND1, DDX3Y, BCKDHB, FKBP1B, EBP, ASF1A, IDH1, ACKR3, DNAJC12, SIRAL1, SMIM15, IL18, SCP2, CBR4, LPAR3, VPS16, UBE2E1, JTB, UBD, SLC30A6, METTL8, H19, NEK3, GTF2A2, IFIT1,
PTN, FBP1, PLA2G7, HYPK, DMAC2L, SSPN, CFH, PON3, USP33, PARP12, RANBP1, SMAP1, NMI, DANCR, ANKRD16, PEX11A, MRGPRF, WSB1, PHAX, HEXB, MS4A2, MNDA, PBDC1, EEA1, TVP23B,
GEM, METTL5, CP, ATRAID, MLF1, HOMEZ, TUBGCP3, HDAC8, SLC30A5, B3GALNT1, ARHGAP20, LACTB2, B3GNT7, ARPC3, COX7A1, STYK1, FYRD1, PPIL6, CTH, EN1, MGP, CRABP1, GAP43, DDT, HADH,
NIPSNAP3B, FEN1, CAAP1, PIGG, ABHD11, ZFP69, CNEP1R1, QPCT, YRDC, ENPP5, RNF145, APCDD1, IL6, SPG21, LRRC40, TFAP2A-AS1, SNHG6, PSMA4, NTS, PSMD10, IFT70B, UQCC5, EXOSC8, TMCO1, PCDHB17P,
NID2, POF1B, IDI1, GAS5, SFR1, TIMM9, OGN, ARTN, MRM2, PGM3, EI24, USP18, IFIT3, AIF1, SPAG1, MED21, ALOX5AP

Experiment: DLX5 OE MOUSE GSE22381 CREEDSID GENE 372 UP
